Organism: Homo sapiens
Source: Harmonizome dataset LINCS L1000 CMAP Signatures of Differentially Expressed Genes for Small Molecules
Set type: small molecule perturbation
Association: gene-small molecule associations by differential expression of gene following small molecule perturbation
Measurement: gene expression by L1000 assay

Increased expression (147):
- CEBPB (CCAAT enhancer binding protein beta)
- LDLR (low density lipoprotein receptor)
- ISG20 (interferon stimulated exonuclease gene 20)
- CDK17 (cyclin dependent kinase 17)
- FOSL2 (FOS like 2, AP-1 transcription factor subunit)
- KLF9 (KLF transcription factor 9)
- LARP6 (La ribonucleoprotein 6, translational regulator)
- HILPDA (hypoxia inducible lipid droplet associated)
- CUX1 (cut like homeobox 1)
- TENT5A (terminal nucleotidyltransferase 5A)
- EGR1 (early growth response 1)
- DDIT4 (DNA damage inducible transcript 4)
- JUNB (JunB proto-oncogene, AP-1 transcription factor subunit)
- BNIP3 (BCL2 interacting protein 3)
- RNF167 (ring finger protein 167)
- HSPH1 (heat shock protein family H (Hsp110) member 1)
- SLC2A3 (solute carrier family 2 member 3)
- PLIN2 (perilipin 2)
- ATF3 (activating transcription factor 3)
- ENO2 (enolase 2)
- JUND (JunD proto-oncogene, AP-1 transcription factor subunit)
- NUP58 (nucleoporin 58)
- BMP7 (bone morphogenetic protein 7)
- DNAJB2 (DnaJ heat shock protein family (Hsp40) member B2)
- EGR3 (early growth response 3)
- ENPP1 (ectonucleotide pyrophosphatase/phosphodiesterase 1)
- BMP2 (bone morphogenetic protein 2)
- RETREG1 (reticulophagy regulator 1)
- GEM (GTP binding protein overexpressed in skeletal muscle)
- MAFF (MAF bZIP transcription factor F)
- SLC6A8 (solute carrier family 6 member 8)
- ITM2A (integral membrane protein 2A)
- HSPD1 (heat shock protein family D (Hsp60) member 1)
- DUSP1 (dual specificity phosphatase 1)
- GDF15 (growth differentiation factor 15)
- MAPKAPK5 (MAPK activated protein kinase 5)
- MAP4K4 (mitogen-activated protein kinase kinase kinase kinase 4)
- SIK1 (salt inducible kinase 1)
- ASNS (asparagine synthetase (glutamine-hydrolyzing))
- MAP1LC3B (microtubule associated protein 1 light chain 3 beta)
- DNAJB1 (DnaJ heat shock protein family (Hsp40) member B1)
- MSX1 (msh homeobox 1)
- ALDOA (aldolase, fructose-bisphosphate A)
- TAF1D (TATA-box binding protein associated factor, RNA polymerase I subunit D)
- CCNL1 (cyclin L1)
- XIST (X inactive specific transcript)
- STC1 (stanniocalcin 1)
- PTP4A1 (protein tyrosine phosphatase 4A1)
- KCMF1 (potassium channel modulatory factor 1)
- DUSP2 (dual specificity phosphatase 2)
- KLF6 (KLF transcription factor 6)
- NPC1 (NPC intracellular cholesterol transporter 1)
- GABPB1 (GA binding protein transcription factor subunit beta 1)
- OLFML2A (olfactomedin like 2A)
- CADM1 (cell adhesion molecule 1)
- SEL1L3 (SEL1L family member 3)
- MT1M (metallothionein 1M)
- VEGFA (vascular endothelial growth factor A)
- TSC22D1 (TSC22 domain family member 1)
- PDE2A (phosphodiesterase 2A)
- WSB1 (WD repeat and SOCS box containing 1)
- PPP1R15A (protein phosphatase 1 regulatory subunit 15A)
- OSBPL1A (oxysterol binding protein like 1A)
- ATP2B1 (ATPase plasma membrane Ca2+ transporting 1)
- CDKN1A (cyclin dependent kinase inhibitor 1A)
- PER1 (period circadian regulator 1)
- THBD (thrombomodulin)
- SAT1 (spermidine/spermine N1-acetyltransferase 1)
- STX1A (syntaxin 1A)
- HMBOX1 (homeobox containing 1)
- TRIB3 (tribbles pseudokinase 3)
- HSPA6 (heat shock protein family A (Hsp70) member 6)
- CDKN1C (cyclin dependent kinase inhibitor 1C)
- TNFAIP3 (TNF alpha induced protein 3)
- CASP7 (caspase 7)
- MYO10 (myosin X)
- SERTAD2 (SERTA domain containing 2)
- HMOX1 (heme oxygenase 1)
- MXI1 (MAX interactor 1, dimerization protein)
- HSPA1A (heat shock protein family A (Hsp70) member 1A)
- NEAT1 (nuclear paraspeckle assembly transcript 1)
- FOS (Fos proto-oncogene, AP-1 transcription factor subunit)
- BTG1 (BTG anti-proliferation factor 1)
- SLCO4A1 (solute carrier organic anion transporter family member 4A1)
- CD55 (CD55 molecule (Cromer blood group))
- ADM (adrenomedullin)
- GBP2 (guanylate binding protein 2)
- 1060P11.3
- SLC25A36 (solute carrier family 25 member 36)
- HERPUD1 (homocysteine inducible ER protein with ubiquitin like domain 1)
- HLA-DQA1 (major histocompatibility complex, class II, DQ alpha 1)
- RGCC (regulator of cell cycle)
- FOSB (FosB proto-oncogene, AP-1 transcription factor subunit)
- INSIG1 (insulin induced gene 1)
- ARHGEF2 (Rho/Rac guanine nucleotide exchange factor 2)
- COL6A2 (collagen type VI alpha 2 chain)
- CXCL8 (C-X-C motif chemokine ligand 8)
- MARCHF6 (membrane associated ring-CH-type finger 6)
- PMAIP1 (phorbol-12-myristate-13-acetate-induced protein 1)
- TSC22D3 (TSC22 domain family member 3)
- P4HA1 (prolyl 4-hydroxylase subunit alpha 1)
- GULP1 (GULP PTB domain containing engulfment adaptor 1)
- SNHG32 (small nucleolar RNA host gene 32)
- OGT (O-linked N-acetylglucosamine (GlcNAc) transferase)
- GRB10 (growth factor receptor bound protein 10)
- RIOK3 (RIO kinase 3)
- KLHL21 (kelch like family member 21)
- CTH (cystathionine gamma-lyase)
- NR4A1 (nuclear receptor subfamily 4 group A member 1)
- ANKRD12 (ankyrin repeat domain 12)
- SCD (stearoyl-CoA desaturase)
- NDRG1 (N-myc downstream regulated 1)
- KLHL24 (kelch like family member 24)
- RGS2 (regulator of G protein signaling 2)
- PFKFB3 (6-phosphofructo-2-kinase/fructose-2,6-biphosphatase 3)
- DDIT3 (DNA damage inducible transcript 3)
- RALA (RAS like proto-oncogene A)
- RRAGD (Ras related GTP binding D)
- NFIL3 (nuclear factor, interleukin 3 regulated)
- SOD2 (superoxide dismutase 2)
- MAST4 (microtubule associated serine/threonine kinase family member 4)
- OGA (O-GlcNAcase)
- STC2 (stanniocalcin 2)
- COXFA4L2 (cytochrome c oxidase hypoxia associated subunit FA4L2)
- IL6 (interleukin 6)
- HECA (HECA ribonucleoprotein granule regulator)
- PELI1 (pellino E3 ubiquitin protein ligase 1)
- BNIP3L (BCL2 interacting protein 3 like)
- ZFP36 (ZFP36 zinc finger CCCH-type)
- JUN (Jun proto-oncogene, AP-1 transcription factor subunit)
- EPB41L3 (erythrocyte membrane protein band 4.1 like 3)
- HK2 (hexokinase 2)
- KLF4 (KLF transcription factor 4)
- NR4A2 (nuclear receptor subfamily 4 group A member 2)
- MCL1 (MCL1 apoptosis regulator, BCL2 family member)
- SLC5A3 (solute carrier family 5 member 3)
- KDM3A (lysine demethylase 3A)
- UPP1 (uridine phosphorylase 1)
- TFF3 (trefoil factor 3)
- CLEC2B (C-type lectin domain family 2 member B)
- IFRD1 (interferon related developmental regulator 1)
- ACKR3 (atypical chemokine receptor 3)
- MMP1 (matrix metallopeptidase 1)
- DUSP5 (dual specificity phosphatase 5)
- BAG3 (BAG cochaperone 3)
- MLF1 (myeloid leukemia factor 1)
- RNMT (RNA guanine-7 methyltransferase)

Decreased expression (93):
AASDHPPT, ALOX5, ANOS1, ARHGDIB, ARL6IP5, AURKA, B3GNT1, BEX1, BIRC5, CAT, CCNA2, CCNF, CD24, CD59, CDC20, CEBPZ, CFI, COL4A3, CRYBG1, DDX3Y, DEGS1, DKK1, DLGAP5, DMD, EFEMP1,
EIF1AY, ENOSF1, FBXO3, FEN1, GET1, GINS1, GSPT2, GSTA4, H2BC5, HOPX, HOXA10, HOXA5, HPGD, IFITM2, IFITM3, IMP3, KDM5D, KIF18B, KIF20A, KIF2C, KPNA2, KRT7, LXN, MAGED1, MARCKS,
MCM2, MCM3, MCM4, MGAT2, MGP, MRPL15, NCAPD3, NFKBIA, NOC3L, NUSAP1, PCNA, PIP4K2B, POLE2, POLR2L, POP4, POSTN, PRSS23, PSPH, PTGDS, PUF60, RARRES1, RPS4Y1, RRS1, S100A7, S100A8,
SDC1, SELENOT, SERPINB9, SERPINE2, SFN, SPTSSA, SULF1, SUV39H1, TACSTD2, TFAP2A, THY1, TM4SF1, TNS3, TOP2A, TRAPPC4, TRIM14, UMPS, VPREB3

Set: BRD-A39093044_2-[(chloroacetyl)(3-methoxyphenyl)amino]-N-(2-phenylethyl)-2-thien-2-ylacetamide_HA1E_6.0_h_10.0_um
